solasodine-4305
Homo sapiens, Harmonizome dataset CMAP Signatures of Differentially Expressed Genes for Small Molecules

Set type: small molecule perturbation
Association: gene-small molecule associations by differential expression of gene following small molecule perturbation
Measurement: gene expression by microarray

Increased expression (98):
- CSN3 (casein kappa)
- CBS (cystathionine beta-synthase)
- MAP2K7 (mitogen-activated protein kinase kinase 7)
- DMC1 (DNA meiotic recombinase 1)
- PYGO1 (pygopus family PHD finger 1)
- TRIM3 (tripartite motif containing 3)
- UCP1 (uncoupling protein 1)
- OPRPN (opiorphin prepropeptide)
- LMO3 (LIM domain only 3)
- HOXB3 (homeobox B3)
- NFKBIB (NFKB inhibitor beta)
- EXPH5 (exophilin 5)
- ARHGDIA (Rho GDP dissociation inhibitor alpha)
- RECQL5 (RecQ like helicase 5)
- ATRNL1 (attractin like 1)
- CHRNB2 (cholinergic receptor nicotinic beta 2 subunit)
- GPR6 (G protein-coupled receptor 6)
- PKNOX2 (PBX/knotted 1 homeobox 2)
- ZIM2 (zinc finger imprinted 2)
- PTCH2 (patched 2)
- SMAD6 (SMAD family member 6)
- LEPR (leptin receptor)
- LCN1 (lipocalin 1)
- PNMA8A (PNMA family member 8A)
- TNS1 (tensin 1)
- SYN3 (synapsin III)
- CYP4F12 (cytochrome P450 family 4 subfamily F member 12)
- IQSEC2 (IQ motif and Sec7 domain ArfGEF 2)
- HCAR3 (hydroxycarboxylic acid receptor 3)
- ATP11A (ATPase phospholipid transporting 11A)
- PRIM2 (DNA primase subunit 2)
- JUND (JunD proto-oncogene, AP-1 transcription factor subunit)
- KDSR (3-ketodihydrosphingosine reductase)
- PLK3 (polo like kinase 3)
- SMARCD1 (SWI/SNF related BAF chromatin remodeling complex subunit D1)
- HOPX (HOP homeobox)
- INSL4 (insulin like 4)
- ID4 (inhibitor of DNA binding 4)
- IRF2BP1 (interferon regulatory factor 2 binding protein 1)
- CAVIN3 (caveolae associated protein 3)
- CFLAR (CASP8 and FADD like apoptosis regulator)
- CD300C (CD300c molecule)
- WNT16 (Wnt family member 16)
- SLAMF8 (SLAM family member 8)
- DPYSL4 (dihydropyrimidinase like 4)
- CRYBG2 (crystallin beta-gamma domain containing 2)
- CLMN (calmin)
- PTGDS (prostaglandin D2 synthase)
- LINC00216 (long independently transcribed non-coding RNA 216)
- CMA1 (chymase 1)
- GDF5 (growth differentiation factor 5)
- FUT2 (fucosyltransferase 2 (H blood group))
- GNL3LP1 (G protein nucleolar 3 like pseudogene 1)
- CCL21 (C-C motif chemokine ligand 21)
- MYF5 (myogenic factor 5)
- MYL11 (myosin light chain 11)
- PLCH2 (phospholipase C eta 2)
- MAPRE3 (microtubule associated protein RP/EB family member 3)
- CALCA (calcitonin related polypeptide alpha)
- FGL2 (fibrinogen like 2)
- SMG7-AS1 (SMG7 antisense RNA 1)
- NHERF2 (NHERF family PDZ scaffold protein 2)
- PLVAP (plasmalemma vesicle associated protein)
- F13A1 (coagulation factor XIII A chain)
- ARTN (artemin)
- RHAG (Rh associated glycoprotein)
- GHRHR (growth hormone releasing hormone receptor)
- ZBTB7A (zinc finger and BTB domain containing 7A)
- AZGP1 (alpha-2-glycoprotein 1, zinc-binding)
- OR2F2 (olfactory receptor family 2 subfamily F member 2)
- NCLN (nicalin)
- FCN2 (ficolin 2)
- CTIF (cap binding complex dependent translation initiation factor)
- FCN1 (ficolin 1)
- IL11 (interleukin 11)
- DCN (decorin)
- ATN1 (atrophin 1)
- NCR3 (natural cytotoxicity triggering receptor 3)
- TTC38 (tetratricopeptide repeat domain 38)
- CTDSPL (CTD small phosphatase like)
- NRXN3 (neurexin 3)
- NEUROD6 (neuronal differentiation 6)
- ATP2B4 (ATPase plasma membrane Ca2+ transporting 4)
- CFTR (CF transmembrane conductance regulator)
- FUT6 (fucosyltransferase 6)
- TRIL (TLR4 interactor with leucine rich repeats)
- SSTR5 (somatostatin receptor 5)
- SPINK5 (serine peptidase inhibitor Kazal type 5)
- REPS1 (RALBP1 associated Eps domain containing 1)
- NTRK2 (neurotrophic receptor tyrosine kinase 2)
- TMEM74B (transmembrane protein 74B)
- ADGRG1 (adhesion G protein-coupled receptor G1)
- ID2B (inhibitor of DNA binding 2B (pseudogene))
- SIGLEC5 (sialic acid binding Ig like lectin 5)
- MOG (myelin oligodendrocyte glycoprotein)
- IGF1R (insulin like growth factor 1 receptor)
- PRPH2 (peripherin 2)
- NPTX2 (neuronal pentraxin 2)

Decreased expression (96):
ACTR8, AGO4, ALPK1, ANXA10, ASAP1-IT1, ATAD5, ATP8B1, BPGM, C3orf52, CARD8, CERT1, CHM, CHST12, CIAO3, CLEC2B, CNIH3, CNNM1, CORT, CREB5, DAPP1, DCAF16, DDX6, ENTPD5, EPHX2, FAM169A,
FBXL7, FBXO5, FKBPL, GNB1L, GPALPP1, GRB2, GUSBP3, H1-3, H1-4, H2AC13, H4C3, IER3IP1, IFI6, IFITM1, IFT22, KBTBD4, KRT15, KRT4, KRT75, LDAF1, LIMS2, LRRC37A4P, MANBA, MRPL52, MTPAP,
MX1, MXD3, MYL5, NEAT1, NFIX, NINJ1, NLRX1, NUCB2, NUTF2, P3H4, PRKAB2, PRMT7, PROCR, PRR14L, PTGFR, PXMP4, RABL6, RAC3, RAI2, RASSF8, RBBP5, RESF1, RSRC1, SAMD9, SIX1,
SMAD5, SMG1, SPIN1, SPRYD7, SUZ12P1, TGFBRAP1, TTBK2, TUBA3D, USP6, WDR25, XPNPEP3, ZBTB38, ZNF124, ZNF189, ZNF385D, ZNF529, ZNF606, ZNF668, ZNF702P, ZNF767P, ZNF8
